# OR5W2 knockdown 96h HA1E

Organism: Homo sapiens
Source: Enrichr library L1000 Kinase and GPCR Perturbations
Set type: genes differentially expressed after knockdown, knockout, mutation or overexpression of the named gene
Resource: https://clue.io/

Up-regulated or higher (300):
ABCA11P ABCA4 ABCC9 ACACB ADAMTSL4 ADAT1 AKAP8 ANGPT2 ANGPTL3 ANKH ANP32A APBB3 APIP ARHGAP25 ARHGAP44 ARIH2 ARMH3 ASCL3 AVIL BFSP2 BMP3 BPTF BTD BTK BUB1
CACNB2 CALCR CALML3 CASS4 CBX4 CCDC82 CCL16 CCL8 CCNJL CD101 CD300C CD68 CDC25C CDC5L CDH7 CDKL3 CEP162 CEP164 CETN1 CHAT CHST5 CILK1 CLN6 CLUHP3 COQ4
COTL1 COX10 CRCP CSF1 CSH1 CSH2 CSHL1 CUBN CYP2A7P1 DBF4B DBT DCX DENND5B DHX8 DKK4 DLGAP2 DLX4 DMBT1 DNAJA4 DNAJC24 DNAJC4 DOHH DRD3 DSCR4 DUSP7
ECEL1 EIF3M EMILIN2 EPS15L1 ERN2 EXOSC5 F13B FABP2 FAM76A FAM86C1P FANCA FARS2 FBXL18 FBXW10B FCER1G FGF22 FLJ20712 FLT1 FOXD3 FOXJ2 FOXL1 FOXO4 FSHR FSTL4 FUT6
GAD2 GATC GDAP1 GEMIN7 GM2A GNAO1 GPHN GPLD1 GPR21 GTF2F1 H2BC13 HADH HAPLN1 HECW1 HLF HNF1B HOOK2 HOXA7 HOXB8 HOXD3 HTR1D ICAM4 IKZF3 IL16 IL19
IL9R KAT2B KCNB2 KCNMB2 KDR KIAA0509 KIF22 KIR3DL3 KLHL29 KRT8P12 KXD1 L3MBTL1 LALBA LHB LIAS LMX1B LOC100130741 LOC100507424 LONRF3 LPL LRRC19 LSAMP LTB4R LUZP2 LYZL6
MAFB MAP3K13 MAPKAPK5-AS1 MARK1 MAS1 MAU2 MCF2 MKI67 MOS MPI MRC2 MRNIP MXI1 MYCN MYCNOS MYO1F MYO7B NFKB2 NHEJ1 NKIRAS2 NKX2-5 NLRP1 NOD1 NPAP1 NPBWR2
NPFF NPRL2 NR1I3 NR5A1 NUMA1 NYX OAS2 OPRK1 OR10H3 OR1E1 OR3A3 OR7A17 OTOF P2RX7 PAX4 PCDH12 PCDHA10 PCSK1N PDK3 PDYN PHLPP2 PICALM PIGC PIGP PIP4K2C
PLEKHM2 PMS2P3 PNPLA2 POLR1HASP POU2F1 POU3F3 PRDM11 PRDM12 PRL PRMT2IP PRR3 PRSS21 PTCD2 PTGS1 QPCTL R3HCC1L RABGGTB RADX RBMX2 RBPJ RFPL1S RGSL1 RHOQ RIC8B RLBP1
RNF186 RNF8 ROBO1 RPA4 RPS3 RPS8 RTEL1 RXFP3 RXRG SCIN SEC14L5 SELL SENP7 SEZ6L SGCB SIDT1 SIGLEC6 SIGLEC7 SIRT6 SKIC8 SLC10A2 SLC16A1 SLC1A7 SLC22A8 SLC28A2
SLC35E2B SLC6A16 SMAD9 SND1-IT1 SOCS3 SOCS7 SPART SPATA6 SPI1 SREBF2 ST7 SUGP1 SYNJ1 TACR1 TAP2 TAS2R13 TFAP2C THPO THRB TLE1 TNFRSF10D TP53I11 TRAIP TRAPPC2 TREH
TRPV5 TSEN2 TUSC3 UGDH UNC45A USP27X VPS37A WDR73 WDR91 WNT1 XCL1 YWHAH-AS1 ZBTB39 ZBTB43 ZBTB7A ZCCHC4 ZFPL1 ZNF174 ZNF253 ZNF3 ZNF442 ZNF480 ZNF506 ZNF507 ZNF609

Down-regulated or lower (300):
IFNA4, PEA15, NAGLU, MAPRE1, EXTL2, USP9X, SLC67A2, TIMM10B, PATJ, NACA4P, NCKAP1, KIAA0894, MMP7, KRT1, TMX4, PLXNC1, IFT54, STK25, SPSB1, PDCD11, ENGASE, RPL22, RAB40A, RIN1, APC2,
PXN, DNALI1, MGLL, CSTA, SRF, ANXA11, TMEM177, PRSS53, CDH22, ACTR2, NENF, AMIGO2, SRRM1, TBPL1, HEXIM1, LGALS3BP, ZNF33B, MAP7, TBC1D29P, ATP6V0E1, SLC25A20, PSMG2, C11orf24, COL3A1, ZC3H13,
DDX39A, HMGXB3, WDR44, NT5C, PARVA, ENTPD6, ZNF415, CYP2B7P, ZHX3, SLC9A5, NLGN1, HS1BP3, NCAPG2, JAK3, GPM6B, CALM2, PPP4R1, MRE11, NSMAF, S100A5, PRR13, SF3A2, ZNF204P, WDR19, MUC6,
TRAF3, PUS1, CPSF4, IST1, RNF146, MRPL28, RPL14, ST8SIA2, SPTAN1, GAR1, VGLL4, ADAM10, DUSP14, CD177, CARHSP1, RPL19, DNAJC10, HGSNAT, ILKAP, LASP1, SCARA3, KLHL1, GALNT7, MTMR8, IFNA2,
RPL17, PRKRA, FOSL1, SLC25A44, KDSR, WDR43, RAB5A, CYP2W1, EMILIN1, CRYZL1, SEC13, FN1, MYOM1, KCNG1, NDUFB11, HOXB3, IGH, KPTN, GMEB2, OXCT1, PMF1, RPS13, PARD6A, CLCA2, SORBS3,
MYL12A, SSR1, DCSTAMP, PDXDC1, PPP2CB, COPB2, CCS, RBM17, HTR1F, HAL, THOC2, LYPLA2, HNRNPU, DHX15, BMP1, IFNA10, GUF1, VPS45, PRCP, MARK4, LGR4, ACSM1, OR2W1, DDX18, CEMP1,
USP8, LRRC75B, PMM2, RECQL5, SLC16A8, KATNB1, POU3F2, HNRNPH2, SH3BGR, UBL4A, VSX1, ZNF692, RTL10, KANK3, NMRK1, SLC38A1, GNAT2, MATN2, PKD1, PIGV, XPO4, PPP4R2, CNTNAP3B, NCAM2, PRDX6,
NOL4, MICU2, RAB3GAP1, SYNPO2L, COL6A1, ARSD, TAOK3, AUH, NEK7, TIMM23, TBL1Y, SHOC2, DENND2A, OAZ3, FCN2, CFAP46, SEMA3D, TES, POMT1, TNFAIP2, POLR3D, FZR1, ZFHX4, PEX1, UBR5,
PANK4, ANKZF1, NXN, LOC400084, KMT2D, CD9, GUK1, PARN, GABPB1, G6PC3, SYDE1, ANAPC13, SRRT, ELOA, MEIS3P1, SYNC, PPP1CC, HDDC2, ZNF702P, LCAT, SDC1, PON1, CLASP1, TXNRD2, DIS3,
B4GALT3, HMOX2, CCAR2, SPAG7, FAM168B, CD96, BPNT2, RPS6, EDDM3B, APOL2, EIF2B1, SPATA2L, CHTOP, RND3, PC, INSRR, TUFM, RLIG1, LRP10, OCLM, ZWINT, TMEM115, WDR70, PPP1R11, TUBB6,
PSME4, MAP3K20, OSBP, RNF32, C10orf88, STX12, NPHP4, UQCR10, CYCS, RHEB, CD2AP, PPIB, RPL4, DNAH9, TM9SF3, ARFGAP1, HEY1, NUDC, PIP5K1C, RBMS2, LBR, MYF5, DIABLO, GFAP, STK3,
FOXM1, AFDN-DT, DNTTIP2, WWC3, PIK3CA, RAN, SLC7A6, BICD2, CLDN9, MAFF, DCPS, AP5S1, RETREG2, MYO5A, HIC1, SUZ12, EGF, HAT1, PCBD1, KIAA0586, STMN1, PCNA, EIF5B, TMEM208, CDC34
